Organism: Homo sapiens
Source: Enrichr library LINCS L1000 Chem Pert
Set type: genes differentially expressed after treatment with a drug or compound
Resource: https://clue.io/

Up-regulated or higher (51):
KLHL21, BSPRY, CRIPT, CASP10, CBL, IGHM, H3C11, ATP2C1, CEACAM7, PHGDH, CHAF1B, MELK, HSPH1, CNOT6, CENPC, STIMATE, HFE, RETREG2, COPZ2, COMT, POLG2, DICER1, BLK, CDKN2A, HSP90B1,
EML3, SLC35F6, ADGRE5, ABCC2, CPS1, NREP, CYLD, EIF2D, IGFBP1, ADCK2, CNGB3, ATG4B, CNTN1, REG1CP, SPINK2, ZNF586, COL11A2, LINC03124, AKT1, ANKRD36BP2, IQGAP1, PRKCQ, UBE3B, EAF2, ACKR4,
RITA1

Down-regulated or lower (44):
- LOC100507009
- LAMB1 (laminin subunit beta 1)
- KCNJ5 (potassium inwardly rectifying channel subfamily J member 5)
- ZSCAN12 (zinc finger and SCAN domain containing 12)
- ATXN2L (ataxin 2 like)
- DLEC1 (DLEC1 cilia and flagella associated protein)
- ZNRF4 (zinc and ring finger 4)
- IFT81 (intraflagellar transport 81)
- MAPKAP1 (MAPK associated protein 1)
- MFNG (MFNG O-fucosylpeptide 3-beta-N-acetylglucosaminyltransferase)
- POLR1HASP (POLR1H antisense, pseudogene)
- ZP2 (zona pellucida glycoprotein 2)
- ZNF84 (zinc finger protein 84)
- ITPK1 (inositol-tetrakisphosphate 1-kinase)
- LMX1B (LIM homeobox transcription factor 1 beta)
- SEC23A (SEC23 homolog A, COPII component)
- MAB21L1 (mab-21 like 1)
- ADA (adenosine deaminase)
- TMEM109 (transmembrane protein 109)
- ZPBP (zona pellucida binding protein)
- PPFIBP2 (PPFIB scaffold protein 2)
- IFNGR1 (interferon gamma receptor 1)
- XK (X-linked Kx blood group antigen, Kell and VPS13A binding protein)
- ZRSR2 (zinc finger CCCH-type, RNA binding motif and serine/arginine rich 2)
- ADAM17 (ADAM metallopeptidase domain 17)
- ZYX (zyxin)
- NARS1 (asparaginyl-tRNA synthetase 1)
- ZNHIT1 (zinc finger HIT-type containing 1)
- ALOX5AP (arachidonate 5-lipoxygenase activating protein)
- PLIN3 (perilipin 3)
- CTSE (cathepsin E)
- ZNF93 (zinc finger protein 93)
- TM4SF1 (transmembrane 4 L six family member 1)
- ASAP2 (ArfGAP with SH3 domain, ankyrin repeat and PH domain 2)
- CLN8 (CLN8 transmembrane ER and ERGIC protein)
- SEC63 (SEC63 protein translocation regulator)
- HSPA1L (heat shock protein family A (Hsp70) member 1 like)
- PACSIN2 (protein kinase C and casein kinase substrate in neurons 2)
- CAPNS1 (calpain small subunit 1)
- IL16 (interleukin 16)
- KRT19P2 (keratin 19 pseudogene 2)
- LDLRAP1 (low density lipoprotein receptor adaptor protein 1)
- PDLIM4 (PDZ and LIM domain 4)
- ZNF839 (zinc finger protein 839)

Set: CPC012 VCAP 6H-geldanamycin-10.0
